Gene list: BRD-K29661539
Species: Homo sapiens
Database: Harmonizome dataset LINCS L1000 CMAP Chemical Perturbation Consensus Signatures
Set type: small molecule perturbation
Association: gene-small molecule associations by differential expression of gene following small molecule perturbation
Measurement: gene expression by L1000 assay

Increased expression (219):
EEF2, FTL, ERICH1, ITSN1, CXCR4, APOE, PPP2R1A, POU5F1P3, TUBB3, RPL6, ZIC3, POU5F1B, ACTL6B, NHLH2, SPHK2, MLEC, ITIH5, TUBB4B, PLOD3, SSUH2, PTCH1, NDRG4, TMEFF1, FOXH1, CDK5R1,
GLDC, PPA1, PIP4K2B, NRCAM, PABPC3, CHD7, KCNK12, WDR1, KIF21B, CD74, KDELR1, MAPRE2, RUNX1T1, CNR1, PRKX, ATP13A2, LOC202181, RUVBL2, CORO2B, RPL13, PRKD2, CHGA, TRPV1, EZR, MDN1,
MMS19, SMG6, BRMS1, MCC, SPTAN1, IRF3, INA, NOP53, RPL18, GBA3, UBE3B, ZZEF1, EDNRB, DNMT3B, VRK3, CDH12, DDX25, PRRC2B, RPL28, SH3GL2, DALRD3, KLF12, CUBN, PTEN, PAPOLG,
SLC29A3, FKRP, ATP5F1B, CBLN1, GNB1, BHMT2, IL33R, RNF4, EP400, PEX6, MICAL1, PAMR1, SPTBN1, COG7, TADA3, RAB6B, FBXW2, RGN, BICRA, CPEB1, UNC13B, TUBA1C, DNAH2, TAOK2, CIT,
FOSB, HSPD1, CDK5R2, FLOT2, STX3, LDLRAP1, TSC1, NSD2, CD81, TNK1, BSG, KHDRBS3, TBC1D13, TUBB2B, DBP, AGT, STOM, ATP1A3, GPR50, PNMA2, TRAPPC10, VEGFB, PLAG1, TRIM28, STMN2,
ITPKC, SERPINB9, ACADL, ATP1A1, MAP7D3, NDUFS8, CNOT3, EIF3K, TRAK1, GALNT10, TOX, PCYOX1, HECTD3, CDO1, PHLPP1, DCAF16, FTO, MYBL2, KCNK3, RPSA, SOX2, CNNM2, TNIP2, NES, FBXO46,
USP19, DBNDD1, HLA-B, FOXN3, SOD1, SLC8A2, CBFA2T3, RPL29, DNAJC6, BRPF1, TUBB2A, RPS20, TPI1, ABLIM3, CORO1B, SPRY2, PRICKLE3, ARFIP2, IFITM1, AKR1B1, ENDOD1, SACS, CPNE6, ASTN2, RPL11,
RNF31, ADGRL2, TAF10, BMP2, ABCB4, IL12RB2, OLFML2A, IFITM3, GSK3A, PIP4K2A, STRN4, ARF1, EFNB2, FMO2, HNRNPU, NDUFV1, GPR37L1, NUDT15, AP3B2, ABCB1, GRN, CDH6, AOC1, SH3BGRL3, HNRNPAB,
APC2, DDX49, ACO2, POU2F1, CS, TOMM20, TUFM, GDPD2, FKBP1B, CXXC1, TMEM120B, RNF2, CARD8, HSP90AB1, FGF9, CADM3, NTRK1, TP53, LAPTM5

Decreased expression (239):
RPS15A, NDUFA6, RBX1, PDGFC, RPS3A, FCGR2A, SLC11A1, PSMB2, DERA, CLEC7A, PTGS2, COPS4, EEF1AKMT3, RAB25, PSMA4, AQP9, FRK, CSF3R, HOXD11, ADAM8, PSMC6, SSX7, EOLA2-DT, RAMP1, MRPL40,
FAM66D, LGSN, NSUN3, ADAM9, FRG1, KIF26B, ATP5F1E, HSD17B11, RPS21, PEX11A, RBMX2, GTF2A2, STMN1, RNF13, FAM153A, TMEM134, FAM162A, CCL7, HPF1, UNC5C, SEC23A, SMC4, PFDN2, MEPE, ZSCAN31,
SNX2, ACTR10, TLR1, STEAP1, CTBS, BCL2A1, TM4SF4, PIGH, KIR2DL4, POP4, CEP63, FCGR2B, POPDC2, PRPF18, PARP16, TCF4, STAMBP, COMMD3, CXCL3, UFSP2, CLEC4E, ALOX5, N4BP2L2, RFC4, CHMP2B,
UTP11, SNX13, SLC35E3, HOXD9, CNIH1, ENY2, ABCC9, GSTO1, NR0B1, LINS1, COXFA4, POLR3K, RAG1, FKBP3, ASB7, MAGOHB, RGS13, CEL, GNA12, DMXL2, FNTA, PSMC1, ELOVL1, LSM3, ARPP19,
CASP4, PHKB, THBS2, MC3R, KPNA5, TLR5, C5AR1, SNAI2, CKS1B, SLC25A17, HEATR3, DTWD1, EMC7, GMFG, NUP42, PUS3, MYD88, LSM8, PPCS, PHEX, SAP30, SNRPA1, CDK1, TNFAIP2, GRHL2,
UEVLD, PRELID3B, PATJ, CNIH4, TMC5, PPIC, PLA2G12A, MPZL2, ATP5PO, PSMA3, TCF21, TPM1, SLC38A6, MYO5C, TPSAB1, ITGAE, DRG1, NDUFC1, MACROH2A1, FERRY3, OXSM, CRYGB, THOC7, CLMN, GGTLC2,
TOM1L1, HS3ST1, POLR2G, GRHPR, CTLA4, HOXC4, SPIN2A, GALE, PYCR1, PRRX1, GLRX, PCDHGB5, PCID2, KIF13A, PTPRO, MET, MFSD6, PIWIL1, IL1A, LBR, GBE1, DEK, UBE2E1, BIRC3, RTCB,
VEGFA, SNRPD1, KCNJ8, ITGB3BP, FILIP1L, NEK7, INSL4, KLF3-AS1, GTF2H5, ATP11B, ADAMTS6, NGLY1, C1D, RPS6KA5, MRPL33, PTS, CALU, TMCO1, MSR1, PTPRR, MARCO, TSFM, YJU2B, GNG10, MYRF,
SQOR, TSG101, NIT2, EIF3E, PRDM11, DCTD, COL11A1, ITGB1BP1, ELK4, MCTS1, CENPU, EXOSC8, BOLA1, FAM186A, FDFT1, PSMA2, RFPL3, POM121L9P, GGA2, CSGALNACT2, MORF4L1, MRM2, NXPH3, ZNF484, KRT33A,
CD2, SAR1B, MRPS11, EYA1, MCM6, ELOB, ATF1, MED21, BTBD1, TEX30, SFT2D2, FEZ2, BAIAP2L2, RPP38
